Organism: Homo sapiens
Source: Harmonizome dataset Carcinogenome Chemical Perturbation Carcinogenicity Signatures
Set type: small molecule perturbation
Association: gene-small molecule perturbation associations by differential expression of gene following small molecule perturbation
Measurement: gene expression by L1000 assay

Increased expression (58):
- TXNRD1 (thioredoxin reductase 1)
- ABCC5 (ATP binding cassette subfamily C member 5)
- LCN2 (lipocalin 2)
- EPHB2 (EPH receptor B2)
- ABHD4 (abhydrolase domain containing 4, N-acyl phospholipase B)
- ABCB6 (ATP binding cassette subfamily B member 6 (LAN blood group))
- CBR3 (carbonyl reductase 3)
- UGDH (UDP-glucose 6-dehydrogenase)
- KEAP1 (kelch like ECH associated protein 1)
- CTSL (cathepsin L)
- NUDT9 (nudix hydrolase 9)
- RPP38 (ribonuclease P/MRP subunit p38)
- TEX10 (testis expressed 10)
- CIAO3 (cytosolic iron-sulfur assembly component 3)
- MYC (MYC proto-oncogene, bHLH transcription factor)
- GPER1 (G protein-coupled estrogen receptor 1)
- UBQLN2 (ubiquilin 2)
- SQSTM1 (sequestosome 1)
- RAB11FIP2 (RAB11 family interacting protein 2)
- RRAGA (Ras related GTP binding A)
- TXNL4B (thioredoxin like 4B)
- MYLK (myosin light chain kinase)
- BLMH (bleomycin hydrolase)
- ST3GAL5 (ST3 beta-galactoside alpha-2,3-sialyltransferase 5)
- EPHA3 (EPH receptor A3)
- PLS1 (plastin 1)
- PPARG (peroxisome proliferator activated receptor gamma)
- HOXA10 (homeobox A10)
- STIMATE (STIM activating enhancer)
- CSK (C-terminal Src kinase)
- MAP7 (microtubule associated protein 7)
- BZW2 (basic leucine zipper and W2 domains 2)
- CYCS (cytochrome c, somatic)
- FOSL1 (FOS like 1, AP-1 transcription factor subunit)
- GNPDA1 (glucosamine-6-phosphate deaminase 1)
- BIRC2 (baculoviral IAP repeat containing 2)
- TATDN2 (TatD DNase domain containing 2)
- RPS6KA1 (ribosomal protein S6 kinase A1)
- PODXL2 (podocalyxin like 2)
- CCL24 (C-C motif chemokine ligand 24)
- CBR1 (carbonyl reductase 1)
- STXBP2 (syntaxin binding protein 2)
- E2F2 (E2F transcription factor 2)
- ABL1 (ABL proto-oncogene 1, non-receptor tyrosine kinase)
- TBP (TATA-box binding protein)
- CXCL2 (C-X-C motif chemokine ligand 2)
- SPG21 (SPG21 abhydrolase domain containing, maspardin)
- MRPS2 (mitochondrial ribosomal protein S2)
- C1QTNF3 (C1q and TNF related 3)
- KCNQ1 (potassium voltage-gated channel subfamily Q member 1)
- SLCO1B3 (solute carrier organic anion transporter family member 1B3)
- CYP4F11 (cytochrome P450 family 4 subfamily F member 11)
- ALDH3A1 (aldehyde dehydrogenase 3 family member A1)
- MCUR1 (mitochondrial calcium uniporter regulator 1)
- HMOX1 (heme oxygenase 1)
- TKT (transketolase)
- IKBKE (inhibitor of nuclear factor kappa B kinase subunit epsilon)
- SLC28A3 (solute carrier family 28 member 3)

Decreased expression (42):
- PEG10 (paternally expressed 10)
- IARS2 (isoleucyl-tRNA synthetase 2, mitochondrial)
- CHMP4B (charged multivesicular body protein 4B)
- HERPUD1 (homocysteine inducible ER protein with ubiquitin like domain 1)
- TM9SF2 (transmembrane 9 superfamily member 2)
- SLC2A6 (solute carrier family 2 member 6)
- CDKN1B (cyclin dependent kinase inhibitor 1B)
- GOLT1B (golgi transport 1B)
- GET1 (guided entry of tail-anchored proteins factor 1)
- LDHD (lactate dehydrogenase D)
- TRIB3 (tribbles pseudokinase 3)
- ST6GALNAC2 (ST6 N-acetylgalactosaminide alpha-2,6-sialyltransferase 2)
- SNX11 (sorting nexin 11)
- DNAJA3 (DnaJ heat shock protein family (Hsp40) member A3)
- PTPRK (protein tyrosine phosphatase receptor type K)
- PCNA (proliferating cell nuclear antigen)
- C2CD5 (C2 calcium dependent domain containing 5)
- PPP2R5E (protein phosphatase 2 regulatory subunit B'epsilon)
- PCCB (propionyl-CoA carboxylase subunit beta)
- NFKBIA (NFKB inhibitor alpha)
- ZNF586 (zinc finger protein 586)
- ARID5B (AT-rich interaction domain 5B)
- ITGB1BP1 (integrin subunit beta 1 binding protein 1)
- SLC7A5 (solute carrier family 7 member 5)
- MYL9 (myosin light chain 9)
- TSPAN4 (tetraspanin 4)
- AKAP8 (A-kinase anchoring protein 8)
- FGFR4 (fibroblast growth factor receptor 4)
- RPS5 (ribosomal protein S5)
- HMGCR (3-hydroxy-3-methylglutaryl-CoA reductase)
- KLK5 (kallikrein related peptidase 5)
- RFC2 (replication factor C subunit 2)
- GLDC (glycine decarboxylase)
- PCK2 (phosphoenolpyruvate carboxykinase 2, mitochondrial)
- ID2 (inhibitor of DNA binding 2)
- DDIT4 (DNA damage inducible transcript 4)
- ATP6V1D (ATPase H+ transporting V1 subunit D)
- MAGT1 (magnesium transporter 1)
- AZGP1 (alpha-2-glycoprotein 1, zinc-binding)
- IDH1 (isocitrate dehydrogenase (NADP(+)) 1)
- PRPF4 (pre-mRNA splicing tri-snRNP complex factor PRPF4)
- MAP4K4 (mitogen-activated protein kinase kinase kinase kinase 4)

Gene list: CRCGN010_HEPG2_24H:C02
tert-butylhydroquinone 20.0 um perturbation at 24 h in HEPG2 (Carcinogenome)
